CPC005 MCF7 6H-wortmannin-10.0
Homo sapiens, Enrichr library LINCS L1000 Chem Pert

Set type: genes differentially expressed after treatment with a drug or compound
Resource: https://clue.io/

Up-regulated or higher (75):
- EBP (EBP cholestenol delta-isomerase)
- ADRA1A (adrenoceptor alpha 1A)
- TRAPPC3 (trafficking protein particle complex subunit 3)
- TP53 (tumor protein p53)
- GLRX (glutaredoxin)
- HERC5 (HECT and RLD domain containing E3 ubiquitin protein ligase 5)
- TLCD3A (TLC domain containing 3A)
- AMACR (alpha-methylacyl-CoA racemase)
- AKAP13 (A-kinase anchoring protein 13)
- CCND2 (cyclin D2)
- GREM2 (gremlin 2, DAN family BMP antagonist)
- BMP7 (bone morphogenetic protein 7)
- ANK1 (ankyrin 1)
- RABL6 (RAB, member RAS oncogene family like 6)
- HCCS (holocytochrome c synthase)
- CRELD2 (CRELD disulfide isomerase 2)
- GPER1 (G protein-coupled estrogen receptor 1)
- ADD3 (adducin 3)
- LSM14A (LSM14A mRNA processing body assembly factor)
- PKP3 (plakophilin 3)
- COX7B (cytochrome c oxidase subunit 7B)
- CACNA1G (calcium voltage-gated channel subunit alpha1 G)
- CCNH (cyclin H)
- FBXO11 (F-box protein 11)
- BUB1 (BUB1 mitotic checkpoint serine/threonine kinase)
- CBLL1 (Cbl proto-oncogene like 1)
- GNAI2 (G protein subunit alpha i2)
- OXA1L (OXA1L mitochondrial inner membrane insertase)
- AGK (acylglycerol kinase)
- H2BC8 (H2B clustered histone 8)
- SPACA9 (sperm acrosome associated 9)
- EPHA3 (EPH receptor A3)
- CHN2 (chimerin 2)
- POU5F1P4 (POU class 5 homeobox 1 pseudogene 4)
- CLASP2 (cytoplasmic linker associated protein 2)
- HIGD1B (HIG1 hypoxia inducible domain family member 1B)
- PROS1 (protein S)
- PAGR1 (PAXIP1 associated glutamate rich protein 1)
- CACNA1D (calcium voltage-gated channel subunit alpha1 D)
- SORBS3 (sorbin and SH3 domain containing 3)
- BIRC2 (baculoviral IAP repeat containing 2)
- CCNA2 (cyclin A2)
- DUSP7 (dual specificity phosphatase 7)
- FRS2 (fibroblast growth factor receptor substrate 2)
- NPY (neuropeptide Y)
- CCKBR (cholecystokinin B receptor)
- GTF2E2 (general transcription factor IIE subunit 2)
- FZD2 (frizzled class receptor 2)
- NR1I2 (nuclear receptor subfamily 1 group I member 2)
- CA4 (carbonic anhydrase 4)
- ADH5 (alcohol dehydrogenase 5 (class III), chi polypeptide)
- TRIM13 (tripartite motif containing 13)
- LOXL1 (lysyl oxidase like 1)
- PSMA7 (proteasome 20S subunit alpha 7)
- COX7A2 (cytochrome c oxidase subunit 7A2)
- ITPR1 (inositol 1,4,5-trisphosphate receptor type 1)
- CAMK2B (calcium/calmodulin dependent protein kinase II beta)
- CALCRL (calcitonin receptor like receptor)
- ACO2 (aconitase 2)
- GTF2H3 (general transcription factor IIH subunit 3)
- CLEC4A (C-type lectin domain family 4 member A)
- HNRNPH2 (heterogeneous nuclear ribonucleoprotein H2)
- DYRK1B (dual specificity tyrosine phosphorylation regulated kinase 1B)
- ELAC2 (elaC ribonuclease Z 2)
- ELP4 (elongator acetyltransferase complex subunit 4)
- AK2 (adenylate kinase 2)
- CHKB (choline kinase beta)
- ANAPC5 (anaphase promoting complex subunit 5)
- EI24 (EI24 autophagy associated transmembrane protein)
- GARRE1 (granule associated Rac and RHOG effector 1)
- QKI (QKI, KH domain containing RNA binding)
- CAPN10 (calpain 10)
- CREM (cAMP responsive element modulator)
- CACNA1H (calcium voltage-gated channel subunit alpha1 H)
- SYNE2 (spectrin repeat containing nuclear envelope protein 2)

Down-regulated or lower (45):
ATP5MJ SESN1 CFLAR BCL6 ARL1 HUNK E2F3 MELK HLA-B TBX19 FTCD AFF1 DICER1 CLPTM1 GABRE SERPINA6 CEP85 NUSAP1 GPC4 GRM2 KCNS3 HS3ST1 GBP1 GFRA2 ZNF783
GRIA3 FNBP1 CAT ZNHIT3 C10orf95 ZNHIT2 COPE AGFG2 AKR1B1 LPGAT1 ZNF79 GRAMD4 DKK3 PLEKHH3 HSPH1 URI1 ETF1 ASAP2 DPP6 TIMM9
